# BRD-A60245366_AS-601245_A549_24_h_0.04_um

Organism: Homo sapiens
Source: Harmonizome dataset LINCS L1000 CMAP Signatures of Differentially Expressed Genes for Small Molecules
Set type: small molecule perturbation
Association: gene-small molecule associations by differential expression of gene following small molecule perturbation
Measurement: gene expression by L1000 assay

Increased expression (45):
- SELENOP (selenoprotein P)
- AREG (amphiregulin)
- KRT6A (keratin 6A)
- TRD (T cell receptor delta locus)
- TUBB2A (tubulin beta 2A class IIa)
- CYB5A (cytochrome b5 type A)
- RNASE4 (ribonuclease A family member 4)
- TPSAB1 (tryptase alpha/beta 1)
- PRR5 (proline rich 5)
- HOPX (HOP homeobox)
- CA12 (carbonic anhydrase 12)
- GLUL (glutamate-ammonia ligase)
- IFITM1 (interferon induced transmembrane protein 1)
- ENPP2 (ectonucleotide pyrophosphatase/phosphodiesterase 2)
- SERPINI1 (serpin family I member 1)
- IFITM3 (interferon induced transmembrane protein 3)
- RGCC (regulator of cell cycle)
- CD36 (CD36 molecule (CD36 blood group))
- COLEC12 (collectin subfamily member 12)
- CLDN8 (claudin 8)
- HLA-C (major histocompatibility complex, class I, C)
- BHMT2 (betaine--homocysteine S-methyltransferase 2)
- ADAMTS5 (ADAM metallopeptidase with thrombospondin type 1 motif 5)
- DSP (desmoplakin)
- PI3 (peptidase inhibitor 3)
- FKBP11 (FKBP prolyl isomerase 11)
- RNASE1 (ribonuclease A family member 1, pancreatic)
- 1060P11.3
- TRDV3 (T cell receptor delta variable 3)
- MBP (myelin basic protein)
- LYN (LYN proto-oncogene, Src family tyrosine kinase)
- GPR37 (G protein-coupled receptor 37)
- STXBP1 (syntaxin binding protein 1)
- GPER1 (G protein-coupled estrogen receptor 1)
- PRF1 (perforin 1)
- EMX2 (empty spiracles homeobox 2)
- SERPINB2 (serpin family B member 2)
- SPRR1B (small proline rich protein 1B)
- MME (membrane metalloendopeptidase)
- MSX1 (msh homeobox 1)
- SERPINB13 (serpin family B member 13)
- PHLDA2 (pleckstrin homology like domain family A member 2)
- MREG (melanoregulin)
- CLEC2B (C-type lectin domain family 2 member B)
- TBX2 (T-box transcription factor 2)

Decreased expression (35):
SLC38A2, CDC42EP3, FN1, RBKS, DES, CSRP1, ADGRG2, ACTG2, KRT18, SLC30A1, IGF2BP3, DUSP3, FHL1, ACTN1, NFIB, ARHGAP29, ANXA3, TXNDC9, DHRS2, RPS11, TFPI2, TRIM14, TOR1A, PXDN, TSPYL5,
CRISP3, PTPRO, NNMT, CLINT1, PLN, CAV2, CCP110, IL6ST, LYZ, PROM1
